# kawain-2299

Organism: Homo sapiens
Source: Harmonizome dataset CMAP Signatures of Differentially Expressed Genes for Small Molecules
Set type: small molecule perturbation
Association: gene-small molecule associations by differential expression of gene following small molecule perturbation
Measurement: gene expression by microarray

Increased expression (98):
ARID5A TM4SF5 SPEG VIPR1 FGF6 AP2B1 SHFL SIGLEC8 CAMK2B AHNAK CHRNA9 MEF2D MFAP3 FKBP10 GNGT1 GRIK2 CSTF2T ZNF589 BORCS6 LYVE1 GMPR IFI27 CHST5 GAS7 SLC66A1
MAPRE3 OCA2 GABRD NCAM1 ST6GALNAC5 KANK1 NEDD4L CNN1 ACSL5 POU2F2 ALDOB MAPK8IP3 PPFIBP2 TMEM259 C22orf46P CA9 GFER U2AF2 SPINK1 VPS16 CCDC40 SPAM1 ATF6B WHRN RRP12
PIP5K1A CD52 NPM3 LYZL6 NPY2R TRAIP PSAT1 IGL SRC COL1A2 ZNF175 MED25 CDC25A ARC IL1RN KCNAB1 FASLG CFHR2 AP1S1 TUBA4B PGGHG WIZ CEACAM5 VAMP2 OLFML2A
DGCR8 NEUROD4 ALK SERHL2 CLDN17 ASMT RUNX1 IFI16 OMD ZNF155 NALF1 BST2 SRRT GPR153 GLT8D2 PBX2 DKK3 PRDM12 RHEB PKP1 PAX2 SAA3P SLPI

Decreased expression (99):
ABHD18, ACSL4, ACTR8, ARHGDIB, ARHGEF1, ARID3B, ATP8B1, B9D2, CA5BP1, CATSPERZ, CCP110, CCZ1B, CD83, CYP1A1, CYP2R1, DAPP1, DDX31, DDX6, DENND2B, DLST, DNAJC3, EFNA3, EHMT1, EIF2S3, ERCC4,
ERN2, FAM169A, FLRT3, GALT, GAMT, GINS4, GIT1, GNL3LP1, GPRIN2, GTF2H3, GUSBP3, H1-3, HAUS6, HELLS, HNRNPUL2, HP1BP3, ITPKB, KCNN2, KLHL27, LYPLA2P1, MANBA, MAP6D1, MBTD1, MED18, METTL8,
MGC12488, MPHOSPH8, MUC3A, NFAT5, NT5E, OGFRL1, PCDHA6, PLA2G3, PLEKHA6, PLEKHM2, PMEL, POLH, PRR14L, PTK6, RFWD3, RIPK1, RNF122, SCD5, SCGB2A2, SLC16A7, SLC25A40, SLC2A8, SMG1, SNX16, SOX12,
SPON2, SRD5A3, SSR3, STAG3L1, STAG3L4, SUV39H2, TEAD1, TESC, TET3, TGFBI, TRMT2B, TWSG1, UBQLN4, USB1, USP18, VASH2, VAX2, XPNPEP3, XRCC2, ZNF12, ZNF573, ZNF611, ZNF652, ZNF721
